Organism: Homo sapiens
Source: Enrichr library L1000 Kinase and GPCR Perturbations
Set type: genes differentially expressed after knockdown, knockout, mutation or overexpression of the named gene
Resource: https://clue.io/

Up-regulated or higher (300):
HERC2, RBFA, BMP1, TBCD, EEF1AKMT2, RAPGEFL1, ITPA, TUBB1, INPP5J, DKFZP547G183, RANBP17, STAT1, DND1, FGF8, CYSLTR2, ACSF2, SMIM14, OCEL1, NEUROG3, OCA2, POLM, PRKG2, TRGV5, CYP2A7P1, RXFP3,
MAPK4, GSTCD, THOC5, OR7C2, HLCS, GSE1, BCL3, SLC49A3, SGCE, HGC6.3, RHBG, PCDHGA11, LINC01963, GOLGA2P5, SENP5, POLDIP2, LOC100130741, PDX1, AACS, NOP14-AS1, ROBO4, GMPPB, ETAA1, SPN, HCRTR1,
GRM8, TUBBP5, LDAH, UTP14A, OGFOD1, C1orf216, FOXI1, HLA-DOA, SSTR2, H4C7, FXR2, MLL4, PNMA2, ZC3H7A, P2RX5, CDK6, ZYX, DNAAF1, RAB27A, TUSC2, BUD31, SLC25A42, CHRNA10, LY6G6E, B9D1,
STAU2, PCTP, WRNIP1, DPP6, PDE6C, INTS1, LHCGR, H1-10, ZNF780B, RIPPLY3, FLAD1, CFAP410, CCDC40, PPARA, ASAP3, GRIP1, MTNR1A, ERCC5, PMS2P1, MAP1LC3C, PPP2CA, ARRB1, TBCE, NEURL1, CDKL3,
ERC1, MUM1, SLC48A1, ZNF549, ABCC9, BMP2K, GDNF, CEP135, CPLANE2, LOC100134713, BTBD7, FAM193A, UNC5C, HPCA, ID2, GPT, FUT3, TRPC5, GBE1, TBX4, CXXC1, DSTYK, LDHAL6B, PVT1, MED15,
SNHG3, USP22, ASL, MT4, HMBOX1, ZNF140, CACNA1E, SLC25A14, KCNJ2, CTNNAL1, GOLGB1, DNAJB12, DEF8, ATG12, CCT8L2, B3GNT4, TUBGCP5, AP1AR, MATN4, GJB1, LINC00837, OR7C1, DCLRE1B, TM2D3, PIM2,
CREM, RASIP1, H2AC18, GFOD3P, CPEB3, BTBD2, OR11A1, WT1, PRELID3A, KCNA1, SZT2, ZNF771, SLC45A2, CFAP46, OSBPL7, MRPL18, MRTFA, FBXL8, PARG, HES2, RAB9BP1, ZNF33B, PSMD9, SCRN1, ZNF174,
ZSCAN31, INVS, SPARCL1, GCNT2, SERGEF, OR3A2, QPCTL, OSM, GUCY1A2, RANBP1, DUSP8, BRD8, RPS4X, SLC25A12, SYNGR3, LOC644450, KDM4C, SLC38A12, RTEL1, ATXN7L1, NOP16, XPNPEP1, VAV3, AP1S2, EYA1,
ELP6, PKD2L2, PFKL, OLAH, OR7E24, BCL2L1, PRR34, SRC, CTC1, LRTM1, RAVER2, DCUN1D2, SLC16A5, POU3F4, SNTG2, IKZF1, MGC4859, ATG13, OXT, LPL, TXNDC9, COBL, GABPA, PIGC, APOL2,
DEFB4A, HSPB1, LYRM9, TBX2, CRTC1, AHSA1, H3C11, MC3R, BRCC3, HLA-C, EPHA7, SDF2, EVC, OGFOD2, MRPS11, QTRT1, MSH4, GPR31, MYF5, AVPR1B, CSPG5, CLEC16A, HLX, ANGPT4, FBXO40,
RALGDS, KCNQ1, MLLT3, LOC100499177, ADAP2, FBXL18, TBL3, NENF, APAF1, NECTIN2, LINC02249, LTF, ZNF37BP, TBC1D19, H4C13, TFCP2L1, AURKC, IGBP1, SPATA1, NKX2-8, MAU2, PYGO1, BPESC1, OR3A3, H2BC15,
TIMM17A, TRPC2, H3C8, FAS, DPF3, PNRC1, NOL6, PSME1, MIOS, COL4A3, LOC399904, POU1F1, PIK3C3, ACE, LRRC3, DDX18, ADARB2, MGAT4A, FBXO21, BCKDHA, ATP6V0E1, HS6ST1, POU6F1, HMG20A, SAA3P

Down-regulated or lower (300):
ABCB4, ACTR5, ACVR2B, ADAMTSL2, ADCY1, AFAP1, AKT2, ANKRD1, ANXA2, APC, ARG1, ARL4C, ARL4D, ASIC1, ATP8B3, ATPAF2, ATXN2L, B3GALT2, BAG6, BEAN1, BEGAIN, BIRC5, BTRC, C10orf88, CABP1,
CAMSAP2, CAPZB, CASP4, CATSPERZ, CCDC69, CCKAR, CD160, CD44, CDC25A, CDC37L1, CDK5R1, CDKN2D, CEACAM3, CEP104, CERS2, CETN1, CHRNE, CLEC2D, CLOCK, CNOT8, CNTNAP1, COL3A1, COL8A1, COLEC10, COLQ,
COX5B, CPN1, CTPS2, CUEDC2, CUTC, CYB561, CYP2C19, CYP3A43, DBNDD1, DENND1C, DERL2, DIAPH1, DKFZP434A062, DLGAP2, DLX2, DLX4, DMP1, DNAJA4, DNAJC22, DOC2A, DTNB, DUSP9, DUX1, ELK4, ENOPH1,
EPAS1, EPB41L5, EPO, EPOR, ESPL1, ETV7, EXTL3, EYA2, FAM13C, FAM182A, FANCE, FBXW11, FCGRT, FCN3, FEZ1, FGF18, FGF7, FIP1L1, FKBP4, FOXN1, FZD1, GAPDH, GAS8-AS1, GBP1, GCGR,
GDF11, GFI1, GHRH, GJB4, GLA, GNAS, GPR157, GPR25, GPR3, GPR75, GRIK3, GZMH, H4C4, HADH, HEMK1, HIF1AN, HNRNPUL2, HSPA1L, HYAL4, ICMT, IER3, IFNA17, IFNA7, INO80D, INTS8,
IQSEC1, IRF3, ITGA2, KCNG2, KCNH6, KCNMB2, KCNV1, KEL, KLHL20, KLRC4, KLRD1, KRT8P12, KRTAP5-9, LBR, LIG4, LIM2, LIMK1, LINC00328, LINC03124, LMAN1, LOC100506469, LOC80054, LONRF3, LPXN, LRRC20,
LRRC8E, LTA4H, MACF1, MAGEC2, MAP3K2, MAP7D1, MAPK8, MAPKAPK2, MBD3, MED4, MEPE, MFAP3L, MICALL1, MMP13, MMP27, MORC1, MRNIP, MRPL19, MRTO4, MS4A5, MTO1, MYH15, MYO9A, NCBP3, NDUFB4,
NDUFS4, NDUFV2, NEO1, NFAT5, NOS1AP, NRXN3, NTSR1, NUP160, NUP54, OGN, OR2J2, OR52A1, OSBP, OSBPL10, OTOR, OVOL2, PBX2, PEX10, PGAP4, PHF20L1, PHF3, PIK3R3, PLEKHB1, PLOD3, PLXNB1,
POLR2B, POU2F2, PRPS1L1, PRSS1, PRSS50, PSMA1, PSMD2, PTGDR, RAB13, RAB5IF, RAD23A, RADX, RAI14, RAP2B, RERE, RESF1, RGSL1, RHBDF2, RND1, RNH1, RPL27, RPL6, RPS29, RRH, RSPH6A,
S100G, SALL2, SCG2, SCLY, SCNN1D, SEMA4A, SERPINI2, SERTAD2, SH3BGRL3, SIGLEC5, SIK3, SIX5, SLC25A40, SLC26A4, SLC30A4, SLC43A3, SLC9A7, SMPD1, SNIP1, SNTB2, SOS2, SPART, SPRY4, STAMBPL1, STK11,
SUMO4, SYK, SYT5, TAF1, TAF5, TAL1, TBC1D22B, TCL1A, TCL6, TDP2, TFAM, THNSL1, TM6SF1, TMBIM4, TNFSF11, TNK2, TOLLIP, TPGS2, TPTE, TRIM23, TRMO, TRPC7, TRPM2, TRPM6, TUG1,
UBE2I, URI1, USO1, USP16, VPS37C, WDR55, WDR62, WDR77, WWC3, XIAP, YJU2B, YWHAZ, ZBTB25, ZBTB43, ZFP37, ZMIZ2, ZNF117, ZNF132, ZNF302, ZNF322P1, ZNF358, ZNF510, ZNF550, ZNF589, ZZEF1

Gene set: CDKL4 knockdown 96h HCC515
